Organism: Homo sapiens
Source: Harmonizome dataset Carcinogenome Chemical Perturbation Carcinogenicity Signatures
Set type: small molecule perturbation
Association: gene-small molecule perturbation associations by differential expression of gene following small molecule perturbation
Measurement: gene expression by L1000 assay

Increased expression (1000):
HMOX1, GLRX, TXNRD1, AARS1, MTHFD2, NUCB2, POLD4, WFS1, P4HA2, CHAC1, PCK2, GFPT1, RAP1GAP, SQSTM1, CHIC2, SLC1A4, FOXO4, CXCL2, DNAJB9, TERF2IP, UBQLN2, CTSL, XPOT, MSRA, VSIG2,
LOC128125814, CARS1, HYOU1, CCDC92, ARHGEF2, EDEM1, CERK, OXSR1, DNAJB2, WIPI1, MINDY1, PRAF2, LRP10, GRB10, SARS1, ABHD4, NRBF2, FYN, LOC122526780, CDPF1, BEST1, PMAIP1, SLC2A10, DDX10, WARS1,
RB1CC1, ARMCX3, TMEM39A, EIF4EBP1, GARS1, UFM1, IL36RN, CCPG1, BSDC1, DYRK3, MACO1, GTPBP2, GSTZ1, MAP1LC3B, NDEL1, SLC6A9, SLC7A11, IFRD1, ITFG1, FICD, ASNS, LARP6, STXBP1, TIMP2, ATF6,
HSPA5, SEL1L, SUCO, RNF103, INHBE, CANT1, FUT1, OSGIN1, ST6GALNAC2, SLC67A1, CEBPG, COMP, MED8, TXLNA, STK10, ALAS1, PSAT1, MANF, CRELD2, NPC1, SIL1, GID4, CALU, PYCR1, YIPF1,
PGPEP1, USP6NL, SLC33A1, FAM114A1, CADM1, MUC13, HSPA13, HAMP, TICAM1, CYP39A1, ST3GAL1, TMEM59, LIN7A, FOS, NUPR1, EEIG1, ADARB2, HERPUD1, DNAJC3, TSC1, LMX1B, CALCOCO1, STX5, ALOXE3, TRIB3,
RRAGC, TES, TRIB1, SLC35A3, BAMBI, CASK, NIT1, OTUB2, CLDND1, CEMIP2, BNIP3L, COPG1, CSGALNACT2, STT3A, B3GNT3, UPP1, RGS16, SLC3A2, COPZ2, GPX2, RELB, MAP1B, RPS6KA2, CSRNP2, PLAU,
CACFD1, TTC17, CYB5R2, P2RX3, GBA1, ACAD10, LYPLA1-TCEA1, ELAVL3, PRSS3, TFF2, ACBD3, SLC50A1, CXCL3, IL1B, MTFR1, OSBPL2, TPBG, HMGCL, NFE2L1, FHL2, PTPN1, SLC39A14, GSDMB, CHPF, ATOSB,
TM9SF2, MAFG, TRIM2, SLC17A5, TFE3, PLAUR, NCK2, MORN1, DYNC1LI2, ISG20, SHC3, SPSB1, NMRK1, GCC1, TRIM8, GPC1, RNF39, LYRM1, GRIN2C, RIOK3, ACAA1, TMEM53, UNC5B, OSBP, WBP1L,
SLC6A14, SLC30A1, AMDHD2, CRCT1, SLC26A1, MARF1, MYF5, IDE, MMAB, KLK1, CBARP, P3H1, SHMT2, WBP4, SARAF, F9, LIG4, IFI6, SEC24A, MANBA, AKTIP, CTIF, LGALS4, FGF20, GPT,
MARCHF3, ZC2HC1C, PHGDH, GMPPA, SECISBP2, IGF2R, AVEN, ATG13, CDK5RAP3, MBD5, WDTC1, CLDN14, RPS6KA6, HS1BP3, F7, PSEN2, CA6, GAA, TUT1, DDIT4, CYP4F11, PLD2, CELA2B, TUFT1, UNC13A,
CNMD, NT5E, SLC35B1, LMTK1, LNX1, WASHC5, MAT1A, GOLT1B, SPATA2L, TMEM40, VAT1, KRT83, DHX32, SLC22A7, IER3, APPBP2, SEC63, DNAJC12, ARMCX5-GPRASP2, KDM5A, TWF2, RAP2A, AMN, UBTD1, PRND,
CRYGD, ADAMTS2, SLC1A2, KCNK10, DLGAP4, ATF4, IST1, DIO3, PLG, IBSP, HBEGF, PTK6, ITGA2, IQSEC2, VSIG10, INSR, SBDS, OLAH, RNLS, PDGFA, STC2, CIRSR, GOLGB1, RASSF2, N4BP3,
FUT6, CRELD1, BIRC7, GCC2, STAG3, SRPK3, HDLBP, ADAM2, IGF2BP2, TRANK1, SERINC3, PRSS22, KLK14, ZC3H12A, ABCA12, INSIG2, MLLT11, BRAF, BDKRB2, CEBPA, NDST2, MSX2, IGSF1, TNP1, SEPHS2,
UGGT2, TFG, NGF, RALA, GPATCH2L, CCS, NMNAT2, USO1, SERINC1, OS9, PPP2R5B, MKNK1, GABARAPL1, CD55, PEDS1, USP47, SEC24C, PPP2R5A, MYH3, PHF7, SPINK4, IRS1, COG4, RNF122, FBN2,
MYH14, ELL2, ATG2B, IFT20, EPS8L3, HEXB, SLC38A2, MAG, THY1, SYNE3, G0S2, SSTR5, THBS3, ATP2B1, KDM6B, PIGU, SH3GLB1, CREB3L1, PLAAT3, LHFPL2, NCF2, SEC24D, TXNDC15, CNPY4, FBLN2,
PGM3, MOSPD2, PLCH2, MUC6, IDUA, TPP2, YIPF4, SLC44A1, IL1A, TP53BP2, MAGED2, ULBP1, DUSP8, ALDOB, SLC35D2, GRIP2, SHC1, CDHR2, SLC6A11, PHF20L1, BDKRB1, FGL1, ENPP1, TBC1D8B, NR1I3,
C8B, ZNF423, RHOF, AKR1C4, AKAP17A, LAMP2, PDE1B, PIWIL1, OXT, CCNP, HCK, ZNF23, PGAP6, TCP11, YARS1, AMIGO2, SERPINB8, EIF2AK3, PGK2, ATF3, B4GALT4, XKR8, LOC107987462, REM1, IL23A,
TF, LY96, HPR, PKNOX2, CAPRIN2, CPNE2, AP1G1, GNA15, ENTPD4, MAGEL2, TFAP2A, MMP24OS, SLC36A1, GDI1, GMFG, SLC22A6, NARS1, GREM1, RTN3, TUBB2B, HTR5A, RAPSN, SEPTIN4, PDXDC1, TNKS,
PPARD, UBE2L6, FEM1C, PSMD4, FST, LOC102724652, RFNG, HMBOX1, LOC102724560, GPR137B, KRT3, SLC16A10, YIPF2, PIPOX, TSPAN31, MATN4, C6orf89, ZNF426, PRRG1, ZSCAN2, CHMP7, AICDA, SDCBP, SHCBP1L, MED13,
SLC34A1, SQOR, TLX1, ITPR2, HPS1, PSG7, IRF7, AQP9, PROZ, SEC62, GBX2, CYP4F3, KCTD17, PDIA2, SLC2A2, EFCAB6, MAP3K20, ZFYVE26, LOXL1, WDR44, ERLIN2, ENTPD1, ADH1A, GATA3, SLC31A1,
PIM2, COPB1, P4HB, STX4, ZRSR2, DAO, PCDHA10, YIPF6, KCNK1, ELL3, DNAJC1, IQCC, RPN1, RNF34, SHC2, PLIN2, ARHGEF18, FGF4, TRIM36, MAP4K4, CPEB3, GPR27, ZFPM2, CHPF2, ALDH6A1,
NXF2B, ANO1, PINK1, RFX3, DKK3, APOBEC3F, TMEM140, IL37, TM4SF5, H2AC6, RTCA, CEACAM4, WBP2, OPLAH, TSG101, IL1RAPL1, BICDL1, TNFRSF11A, CLCN7, CCR8, RUSC2, STX8, ZNF345, BET1L, PPP1R16B,
TNN, MLPH, LY6G6C, SPAG8, VGLL4, WNT11, STXBP2, MMP17, SYT1, PIGV, TFF1, RASL11B, TBX6, PHF21A, ADAP1, MYH13, ARHGEF7, PRODH2, IL22RA1, PLEKHM1, ZFP69B, GAL3ST4, ERMAP, CHRNA2, ZFPL1,
CRAT, HIPK1, RAB11FIP1, DYNLT3, BTG1, CPLANE2, ADAM17, PRSS2, AVPI1, TP53TG5, MUC3B, JMJD1C, APCS, ARL14, CRLF2, CFHR5, ANGPTL3, OPTN, FUT3, CYP2W1, MASP2, JADE3, VPS13B, IZUMO4, SPATA31C1,
EVA1B, IRF9, PTPRC, IL6, COLGALT2, HRH2, EMILIN2, STX12, SLC13A3, LHPP, ACVR1, ZNF516, TAX1BP1, SYNRG, THEMIS2, IDS, H2BC21, MXRA8, ZNRF4, STAM2, ZNF160, TM4SF20, POF1B, MAP6D1, CYP2C18,
SIRT1, BATF, CCNJL, ARCN1, AGAP2, PTP4A3, ANXA9, MKRN1, DNASE1L2, POLH, ERBB3, PIK3C2A, AGO4, FETUB, ACADVL, ARSA, TMEM41B, ZXDB, CDCP1, TRAK2, CACNA1C, GK, RAB6A, MORC4, PRKACG,
SEPTIN5, VRTN, KDM4C, RAB11FIP2, OTC, SIAH1, OMG, ATMIN, ELOVL4, MOG, MEF2B, RAB32, CDK5R1, BCL2L2, ITSN2, STAT2, GALC, TMC7, GDPD3, YTHDF1, PTGDR2, SHISAL1, TRIM15, MYH9, TSTD1,
SOX9, LMBRD1, ECM1, P2RX4, P4HA1, TNFRSF10D, DKKL1, ADORA1, ETFDH, CEMIP, HAGH, CELF3, ZCCHC24, ANXA10, RCN1, GRIN2A, PLGLB2, SLCO3A1, PYGB, COQ8A, UGT2B4, PDIA4, POLI, INPP5J, SEC22B,
MAN1C1, GDF5, CNTN2, LCAT, TRIM31, PANX1, YIPF3, TMEM184B, PCM1, PRSS58, TBC1D22A, WIF1, CTSE, TGM5, TCEAL2, RMC1, BCAS1, SIRT2, CYP4F2, FUT8, MICAL2, CAB39L, PTPN21, RAB8B, VCY1B,
PCYT1B, RBP3, SLC12A4, PODNL1, CHMP4B, SLC16A1, LOC107985101, PHYHIP, EIF4G3, SLC12A2, HAO1, ASPN, MFGE8, RHOQ, DPYS, SULF1, GDAP2, HAL, TEX28, LPAR4, NADSYN1, FAM8A1, SMIM40, SLC28A3, SMPD3,
KIF25, RAG1, PTX3, SLC38A7, THBS2, ULBP2, RGL4, POM121L2, RUNX1, NEUROG3, SAMD9, UBE2H, ADAMTS5, TTLL7, TMBIM1, CYSLTR2, ZNF91, EIF2S2, UBXN7, PHF13, LAPTM4A, TERF1, SEMA3B, FNDC4, CYP2E1,
ATP9A, BHMT2, ZBTB39, SLC35F6, PCDHGA9, CA5B, APOC2, UBQLN3, A1CF, TRIM62, LMF1, IFT88, SLC35D1, RABAC1, REG1A, MOGAT3, TRIM49D2, MYBPH, CDH9, HECTD3, PRKG2, APLNR, PSG5, IRGQ, LIN37,
ACAP2, SOS1, IFT54, ATG2A, HSD17B2, RND1, MMP19, ABHD8, RAB40C, TEX14, OLFM4, MXD1, ANO10, DNAJC6, NGB, RNF10, MARS1, CEBPD, ATP6V1B2, PTK2B, GABRB3, MOBP, DENND3, RCAN1, L1CAM,
PSEN1, FGF6, MYOD1, PLPP2, GJB4, DUSP7, PWWP3A, PLEKHO2, ZNF688, ZFYVE9, KLHL1, BRINP1, MATN1, ONECUT1, RAB29, CHD1, ADAM9, KIAA1614, ZNF536, PNLIPRP1, CCR6, SPSB3, LOC114841035, MAP1LC3C, CLN8,
LRCH1, PFKFB1, LYN, GCNT3, CYP4A11, IL25, PRDM14, CATSPERH, CHRFAM7A, ERO1B, RNF128, SYNPO2, DAPP1, LRRC2, JAM3, KCNA10, PHLDA3, ADGRD2, PLCB1, KCNF1, TRO, ADRA2B, ETNPPL, ZNF222, GJA3,
CDSN, ABCA5, AKAP4, ZNF165, ELL, SLC22A8, RAB3GAP1, VPS8, RBMXL2, CYP2C8, GABARAP, PGLYRP4, NEU2, GARRE1, CSRP1, CTSA, SERPINA5, GP9, FGA, USP9X, LDLRAD4, TMEM156, IFI27, FUT5, PIK3C2B,
FKBP6, BCORL1, WWP1, LDHAL6B, CPQ, KIF5A, LAMP1, KRT8, TMOD2, PTPRE, CDKN1B, SLC35A1, FKBP1B, ZCWPW1, GPRASP1, TALDO1, SNX16, SH2D4A, CALB1, KCTD5, FTCD, SPATA7, FAM174B, PRM2, STYXL1,
GSTM3, ADAP2, PXDNL, TJP1, NECTIN2, GAS6, HSPA1A, RBPJL, ABCC3, MAN2A1, HSD17B3, KRT33B, VILL, RORC, TREX2, LPAR1, NCOR1, PKD1, RBM41, GOSR2, MKNK2, TGIF1, NIBAN1, MOSPD1, HRH3,
RIPPLY3, NFASC, EGF, COPB2, SOX10, RAP2C, MMP12, MMP1, CSF3, IBTK, STRN, BMP4, TNS4, CACNG4, H2AP, TRPA1, SMIM5, SGPP2, TMED5, KAT2B, NPDC1, IRS2, JHY, CYP27A1, SLC31A2,
PDE6G, ZNF205, AFM, CDK3, CEBPE, MPST, IL33R, PPP1R14D, NALF2, ZBTB22, RIPOR2, ASS1, ASGR1, BARX1, NR1I2, ZNF660-ZNF197, PELI1, HPSE, SLC12A8, BBX, TBC1D22B, HCN2, SGCD, CEMP1, SLC1A5

Decreased expression (1000):
PCNA, DCK, CDC20, POLE2, S100A4, PLK1, KIF20A, UBE2C, CDC45, CCNB2, SUV39H1, MYBL2, CD320, MCM3, STMN1, CCNA2, TRAP1, KIF14, UQCR10, HSD17B11, MAD2L1, CDK1, MCM10, PAFAH1B3, NCAPH,
SPC25, PSRC1, NUP85, BIRC5, ASF1B, DLGAP5, RACGAP1, KIF18B, RFC2, TRIP13, NUSAP1, GINS2, TOP2A, CENPA, HJURP, MCM6, CDCA3, PARP1, OIP5, MRPS2, AURKA, KIF4A, HAT1, TMEM109, HDAC2,
TACC3, TSEN2, ANXA2, ASPM, IARS2, CDCA8, CDK4, FEN1, FOXM1, NEIL3, TIMM9, KIF15, FABP5, VRK1, TSPAN6, CENPM, KIF11, GTF2A2, TROAP, MCM5, RPA3, BZW2, CCNB1, MRPL12, GINS1,
NEK2, NUP93, HMMR, MCM7, BCS1L, CCNF, MIS18A, POLR3K, PYGL, DNMT1, TPX2, AURKB, DTL, SPDL1, CYCS, OAT, TUBA1B, GINS3, NCAPD3, PRC1, SNRNP25, TTK, MYC, UBE2S, ERCC6L,
RFC3, TRIM28, POLD1, LSM2, YKT6, GRWD1, FANCI, OXCT1, UBR7, SDHB, SNRPA, SNRPG, SLC25A10, C1QBP, PRCP, LDHB, SMNDC1, SNRPE, POLR1A, CDT1, PRMT1, PBK, DSN1, LDHD, TARBP1,
MKI67, CENPU, TK1, LSM6, ADRB2, ATP5MC3, DTYMK, CISD1, DBF4, SPPL2A, POLA2, FASTKD3, ZWINT, NDUFB6, KIF23, TP53RK, POLE3, RAD51AP1, NUP133, FXN, RUVBL1, HMGCS1, ANAPC1, AXIN1, SNRPB,
CENPN, CEP55, HMGB2, PDSS1, DEPDC1, RPS5, WDR12, PRPF31, MELK, SNRPF, NAT10, NCAPD2, SLC2A6, HSPE1, SRSF2, G3BP1, NME4, LOC112694756, RUVBL2, LRIG1, LBR, CHEK2, CDCA4, HMG20B, RBMX,
FBXO5, GYS1, MDH1, PIMREG, SDHAF3, NCAPG2, DUT, CCT8, ABCE1, SNRPD2, MSH2, CDC25B, TCTA, TSPAN4, ZNF274, STOML2, FBL, CENPE, DPH2, CD58, DDX39A, KDM1A, LSM3, ACOD1, POLR2H,
MYCBP, NHP2, PCLAF, NUP205, PGAM4, PRPF4, PARP2, RNPS1, MRPL16, SRSF3, HNRNPR, NLRP2B, CPNE3, ITGB3BP, HMGB1, KIF18A, PSME1, CKS1B, POLE, TMPO, RRM1, NPM3, PPIH, TOMM6, AP2M1,
CLN6, XRCC6, NME1, BRCA1, COG7, KIFC1, GEMIN2, ITGAE, MCM4, CS, TSPAN3, HSD17B10, PA2G4, HNRNPF, SMC4, CHEK1, SHCBP1, COQ2, LMNB1, CHAF1B, NIF3L1, LSM5, AKT1, RRM2, BRIX1,
IDH3B, NUP62, MRPL3, NPR2, CHAF1A, NDUFS3, MRPS7, CDC6, MRPS27, SLC37A4, SPAG5, RPL29, NDC80, NOP16, TMEM14A, PSMG1, EXO1, AUNIP, TMSB10, HAUS7, POLR2L, HOXA5, TUBA1C, NSDHL, CDKN3,
ATP5PF, FIRRM, RFC4, MRPL39, SIGMAR1, MRTO4, NDUFA8, TUFM, ANP32A, PMPCA, UTP20, DDB2, TUBG1, CBX3, ATAD2, PTTG1, RMI1, ACYP1, NELFCD, PHB2, LSM7, FAM216A, BANF1, HSPBP1, CCT7,
GRSF1, TIPIN, TIMM13, POLK, NSMCE4A, SNRPD3, UCHL5, IFRD2, LSM4, CTPS1, GTSE1, NUP54, POLR2F, POLR2K, YEATS4, BLM, ADISSP, DCTPP1, ANP32E, TUBB4B, NUP37, ATP5F1D, CKAP2, DHFR, CTNNAL1,
MCRS1, CDC25C, PALB2, ABCF3, PSMA4, SRSF7, UXT, SLC25A46, CSE1L, RFC5, STIL, CKS2, NUDT1, MDC1, CENPS-CORT, UNG, TMX1, ZWILCH, TUBGCP4, SH3D19, NOL8, RPS19, RPS15A, NDUFB3, IPO4,
XRCC5, MRPL46, CLUH, SLIRP, TUBA1A, AP5M1, COG2, TIMELESS, TFAM, SLBP, VBP1, HYAL2, CRYZ, SLC25A12, NASP, DNTTIP2, MCMBP, POLA1, RNASE7, COMMD1, DONSON, ORC6, SNRPA1, PAICS, GEMIN6,
NDUFA10, ATP5PO, PARPBP, ADI1, GTPBP8, DKC1, H2AX, COASY, UTP3, DNAJC9, RSU1, PSME3, TRA2B, DHRS11, CDC23, NXT1, TOPBP1, RPL12, TP53, ALDOC, MRPS34, MRPL42, ABCC4, PCMT1, ZBTB24,
NUP43, CAV2, PAXIP1, RPS3A, RPS2, PFAS, TFB2M, NOP56, FUS, APEX1, POLR1G, MTHFD1, SF3B3, GEMIN4, CSTF1, RRP9, SKIC8, CENPF, CCDC86, ZNF83, MRPL23, EMC8, PUS1, DSCC1, RPL18,
RBM14-RBM4, MED28, FRG1, TCOF1, CENPX, RPS10, UBAC1, MRPL17, URB2, CDC7, DDX46, RPL32, RBL1, TOMM22, EEF1A1, NCAPG, TMEM97, DNM1, FANCG, CDK2, TDP1, DNA2, SCARB1, CMC2, EPB41L2,
PSMB8, SLC25A11, HEATR3, APOO, RSRC1, KIF22, CKLF-CMTM1, NELFB, FPGS, ELP5, FN3KRP, ANKRD17, COX5A, SYPL1, NDC1, NDUFA3, RPS24, FASTKD1, CCT4, UBE2M, ATP5F1B, RPL9, IMPDH2, CYREN, ECHDC1,
SS18L2, GTF3C4, CCNB1IP1, CLNS1A, CHMP6, XPO1, PTGES3, PPP2R1A, HMGN2, RAB5C, EXOSC9, SNU13, GET3, GCFC2, DFFB, DNM1L, SLC1A3, COX16, GTF2H5, RPS18, DEXI, PWP2, MTPAP, CA9, RPLP0,
TRMT61B, UBA2, NDUFA7, PGRMC1, ACACA, AP2S1, RPL41, C2CD5, H1-10, IMMT, PES1, RRS1, NUP160, DNAJC15, HSPA14, PSMG2, DERA, RPL27, PCCB, NUP107, FCER1A, RPS4X, CDC123, RPL4, RPL23A,
SNRPC, UQCRC2, SUPT16H, NAA15, UQCRFS1, FANCA, MBNL1, RPIA, CENPI, SIVA1, PSMA2, VDAC3, GSTP1, TFDP1, YWHAH, PMS1, SESN1, RPP30, TIMM8A, HADH, BCLAF1, TRMT5, LAGE3, HACD3, NDUFC1,
SLC5A6, TTI1, SARS2, RAB33B, DEK, NOC3L, MED21, RPP25, NUP155, CHRNA5, GRPEL1, ATP5MF, HIRIP3, NOLC1, B2M, AAAS, PTMA, LGALS3BP, PPIA, TXNDC9, ENTR1, POP5, RPL21, BTBD1, COQ3,
PEX3, CENPC, UQCRC1, HNRNPA2B1, LYSET, MAP3K6, SLC2A4RG, DHX8, BARD1, HNRNPAB, BOLA1, TSEN34, FKBP5, CORO1A, NIPSNAP1, GALNT14, RPS27, RPL27A, PCNT, RPS17, ZNF207, APPL1, ATRIP, RPL36A, SSRP1,
RTCB, ERH, PFN1, SNRNP40, KIF20B, UMPS, RPS7, SF3A1, APEH, HOXC6, HMGCR, SNX10, ATP5MC1, SCAP, MLST8, TRAIP, DCAF15, MICA, RPP40, SDHD, RPS23, MEMO1, TUBB, RTL10, THOC7,
SSBP1, ARPP19, EIF4A3, DDX11, ELAVL1, SAE1, RAN, PRPF19, STARD7, WDR77, NDUFAB1, RPL17-C18orf32, USP19, POLR2I, PPM1G, IGFBP7, WBP11, ISOC2, PRPF8, TIMM23, SKA1, EEF1E1, MAP3K14, PPP2R5D, POLR2E,
SMPD4, SELENOW, NOL11, MYO19, SF3B4, CAPN15, RRP1B, EIF4E, CCT3, RBM42, PLK4, RYK, PDHB, NAE1, PHB1, SDAD1, NIP7, DAZAP1, LSM12, RNPEP, DDX39B, BNIP2, TMEM177, RPL22, ZMYM1,
TCEA2, MRGBP, SLC26A2, IDH3A, RBX1, HARS1, HMGB3, SLC25A5, NEDD8, OXA1L, SLC25A4, DCTD, COPS4, GART, PSMD14, BORA, MRPL35, YARS2, RPL26L1, TEDC2, PPP1R8, ATP5F1A, WDR82, NIPSNAP2, PDCD5,
QARS1, USP1, UNC119B, RPS11, GTF2H4, RALY, AK8, SRRM1, NEMP1, KNTC1, TLE2, HMGN4, PSMB3, RPS27A, RPL7A, HNRNPD, SUB1, CDC25A, SMARCD2, RBM10, ZNF22, CCND3, DENND1C, RAD51, DBR1,
HMGN1, MRPL34, RPS15, RPS9, MPHOSPH9, ANKRD49, BCR, FLNA, BUB1, FIS1, PMF1-BGLAP, UBAP2, ELOVL6, TRIP6, DLAT, RPLP1, TOMM40, DHX30, UBE2G2, TTF1, G6PC3, GNB2, SINHCAF, MED24, ZSCAN5A,
INTS12, PIERCE1, DARS2, CSK, METTL8, EIF3K, CCT6A, SLC25A2, THAP12, ARHGDIB, CCT2, BLCAP, RABL6, RAD51C, CTNNBL1, ZDHHC6, PYDC1, U2SURP, TMCO1, CEP72, DHCR7, LAG3, MTA2, MAGI1, TTC27,
ARHGAP11A, RPL13A, ESPL1, NDUFA1, DNPH1, UCKL1, ERAP2, CDK7, ACTR3B, RPL39, ABT1, MRM2, KANSL1, GALNT11, THUMPD2, CAV1, EXOSC2, PPP1R14B, WDR3, MTX2, SLC44A4, NR1H2, RNF130, RAD54L, GADD45GIP1,
MPHOSPH10, MRPL4, IPO9, NPM1, ECT2, CACTIN, METTL16, MCAT, SNX5, WDR18, POP7, PFKM, POLR2J3, FCER2, USP39, DNAJC5, FASTKD5, TWNK, MRPL19, RNASEH2A, TIMM10, MAZ, GNA11, BCL7C, ANAPC10,
GLOD4, GFUS, RACK1, NDUFA6, IRAK1, NNT, SMYD5, ADAMTS3, PPA2, HDHD5, ACP6, RPS8, RPS21, PRRC2A, PSMD3, OLA1, OSGEPL1, GALNT12, CCT5, BLMH, NOC2L, CKAP5, CHCHD3, MSMO1, TOE1,
TEFM, ACTL6A, RXYLT1, MRPL37, PDCD6, MRPL33, PCIF1, GPN3, SUZ12, PKM, IDI1, PARVB, EED, ADSL, PUF60, HNRNPUL1, RPS13, RPS12, RPS16, FASTKD2, RHOB, COA1, ILF3, ELP4, H2AZ1,
MREG, CUTC, SUMO4, NPC2, LCMT2, S100A3, OXSM, TIGAR, ACADM, KANSL2, PRKAG1, TMEM39B, CAVIN2, RPL30, MTREX, LAPTM4B, PSMD8, FAT2, NLE1, PYCR3, POLD2, VANGL1, NYNRIN, BATF3, MRPS22,
LY6E, MPC2, PFDN1, CETN2, NDUFA9, RCAN2, SHMT1, SEPHS1, PSMA3, RPL10A, RPL38, DBI, MIS18BP1, UBE2K, CABIN1, SMARCB1, RFWD3, RBBP4, TMEM267, BUB3, GPS1, SAMM50, TMEM126B, TAF15, PDK4,
SRMS, PRMT5, SYNCRIP, KBTBD4, FBXW2, GET1, SMIM8, RPL6, LYRM2, FOXN2, TMEM33, RAB11A, NUP42, FKBP3, PPID, SMC3, ARL6IP1, RFX5, ENDOG, GPN1, POLR1E, KIF2C, SETBP1, PRPS1L1, YWHAQ,
CDC40, PTPRA, BUD23, FZD4, ACTR6, HSPD1, ESD, FANCC, PISD, THOP1, ATAD5, NDUFAF4, SZRD1, PSME2, SMARCD3, SMARCD1, RWDD1, APRT, RPL37A, CLPX, PNKP, SUMO2, ATP5F1C, DCLRE1A, MAPKAPK3,
DNAAF5, COX7B, PTBP1, RPL7, HNRNPA1, PRAME, SSNA1, CDK6, NPLOC4, PRKCH, PDHA1, PAGR1, SORD, MAK16, ATP5ME, SRP9, SRSF10, MAGOHB, UBE2D1, NDUFS6, STAT6, WDR74, TMEM186, DHX15, RPL19

Set: CRCGN016_MCF10A.TP53.M_24H:P23
ethyl 2-{(3z)-6-(ethylamino)-3-[(z)-ethylimino]-2,7-dimethyl-3h-xanthen-9-yl}benzoate hydrochloride 33.42 um perturbation at 24 h in MCF10A.TP53.M (Carcinogenome)
